# sulfaguanidine-4257

Organism: Homo sapiens
Source: Harmonizome dataset CMAP Signatures of Differentially Expressed Genes for Small Molecules
Set type: small molecule perturbation
Association: gene-small molecule associations by differential expression of gene following small molecule perturbation
Measurement: gene expression by microarray

Increased expression (98):
A2M AAK1 ABAT ABO ADAM12 ADGRE3 ADGRG1 ADRB1 AGTR1 APOA1 AQP6 ARL4D ASCL1 B3GALT2 BMPR1B CACNA1G CAMK1G CCN5 CD6 CD96 CFB CLCNKB COL9A3 CSF1 CSHL1
CSTA CYP2U1 CYP4F11 DHX34 DNAJB5 DUSP7 EBF2 EDN3 GDF10 GNMT GNRH1 GRIA3 HAPLN2 HFE IFIH1 IGH IHH INS KAZN KCNC1 KCNQ4 KIF25 KIR2DS4 KLKB1 KRT12
KRT14 LARGE1 LMOD1 LZTS1 MBNL1 MGAT3 MINK1 MOBP MORC1 MTMR3 MYCNOS MYH6 NF1 NFKBIB NIPAL3 NME8 NNAT NPR1 PCDHB17P PLVAP PNPLA2 PPP1R1A PPP1R2C PRDM9 PTPN21
PTPN22 RASAL2 RFXAP RIC3 RPS6 S100A1 SCGB2A1 SFRP5 SIGLEC8 SNED1 TAF9B TAS2R3 TBXT TEDAR TMPRSS2 TRIM31 TSSK2 TTLL1 TTYH1 UTF1 VWF ZNF407 ZSCAN12

Decreased expression (98):
ETAA1, IFT54, PTGER2, SLC1A3, BGLAP, MRM1, PARD6A, PLA2G4A, CFAP69, TMEM242, KATNBL1, ZNF254, C11orf71, PPP4R3B, PARP3, KLHL3, CLDN11, CRYL1, DIPK1A, ZNF34, AP1AR, GTF2H2B, JUNB, SMARCD3, SAMSN1,
CNNM1, LGR4, AMDHD2, PLPPR4, GMEB1, ENTPD7, TRAF6, CRYBB2P1, LIG4, CUZD1, GLDC, ASPSCR1, CAND2, IL11RA, ARHGAP10, ETNK2, SPEG, DYNC1I1, HDAC9, RPL23AP32, SLC16A10, RP2, NR1H3, CTSO, BTBD8,
ZNF606, NDP, PAK3, MBTPS2, SMG1, TXLNG, KLF7, JCAD, E2F8, KPTN, IFNA17, DPY19L2P2, IFIT2, PALMD, C1orf159, ARL15, EHF, PDE8B, SERINC5, FAT4, H4C3, ERAP2, TLR2, FBXO2, MAN2C1,
IGSF3, STAG3L4, ZNF227, TIMM50, INF2, TMEM268, FGF13, ZNF33B, USP5, SCG5, GID4, ABHD18, CEP112, SECISBP2, TESK1, BOLA1, RNF126P1, INCENP, PLA2G7, RTL10, DCAF13, TRMU, NOD1
